Set: KLC3
Species: Homo sapiens
Database: Harmonizome dataset CM4AI KOLF21J CRISPRi Gene Perturbation Atlas
Description: kinesin light chain 3. This gene encodes a member of the kinesin light chain gene family. Kinesins are molecular motors involved in the transport of cargo along microtubules, and are composed of two kinesin heavy chain (KHC) and two kinesin light chain (KLC) molecules. KLCs are thought to typically be involved in binding cargo and regulating kinesin activity. In the rat, a protein similar to this gene product is expressed in post-meiotic spermatids, where it associates with structural components of sperm tails and mitochondria. [provided by RefSeq, Jul 2008] (NCBI Entrez Gene Database, 147700)
Set type: gene perturbation
Association: gene-gene perturbation associations by differential expression of gene A following perturbation of gene B
Measurement: gene expression by RNA-seq

Increased expression (230):
UMOD, SLC23A3, DYNAP, SPRR1B, CNGA4, NDP, TCP11, LRRIQ4, PTGS2, MYO1A, IL16, DIRAS2, WT1, SAMD11, FFAR4, MBD3L3, PAX5, ARHGAP36, RSPO3, SCNN1G, GABRA4, RAB36, SPX, SPACA5, IFITM10,
SDSL, PTPN7, GRAP2, SNTN, GALNT15, OR14A16, ETS1, MT1A, TMEM213, OXER1, SPAG6, NR4A2, SNAI2, CHTF8, FXYD3, PITX2, IRX1, GPD1, CACNG3, VTCN1, PDE1B, DMP1, CIROZ, PTPRU, ATP13A4,
ATP13A5, EFHB, OR2A1, C7, BLNK, MAP1LC3C, TLE6, ZIC4, GOLGA6L2, SCN10A, OR8D4, C3orf80, TBX3, CLIP4, SAA2, MAGEB2, TAS2R30, PPP2CB, ARHGDIG, ADGRE1, DUXB, XAF1, OR7A10, BTN1A1, TNFRSF6B,
NXPH4, GLUD2, MILR1, SLC26A7, GPR52, SLC22A14, PDILT, MS4A6E, NTRK1, SRL, ABHD15, ENPP6, LY86, SACK1A, TNFSF15, PRR9, KLK12, C20orf144, KLK7, STYXL2, RTL5, PCARE, AIRE, SCNN1D, MINDY4B,
PLA1A, ANKRD20A1, MAB21L2, TBXA2R, GNGT2, IRAG2, DRD2, SHISA8, IFITM5, P2RX2, PDZRN4, SYNGR4, DLX3, PLAC9, TM4SF19, PPP1R27, TTC24, SYT5, FERRY3, ZPBP, MZB1, LITAFD, SPEGNB, LAMB3, SAXO4,
PNLIP, GPR68, WWP1, CLEC4A, CTXND1, SLC25A34, IGIP, ERVV-1, H2BK1, WFDC6, CREG2, IQCF3, TP53AIP1, CCDC154, GFI1B, GNA15, AANAT, ST6GALNAC1, RNF112, KCNA6, CABP5, NGB, DES, FITM1, SLITRK2,
ZNF214, ANKRD62, GPR50, PDF, FIMP1, PLA2G4E, EDN2, C11orf91, CAMK2B, INHA, TTC16, ELFN2, OLFML1, DEFB4A, SULT2A1, CYP4F22, HKDC1, ARG1, CAMK2A, GBP6, NANOGNB, CPSF4L, HHATL, AQP6, DCUN1D1,
MAPK3, FAM78A, TRPC7, TBC1D22B, ARHGAP28, CCDC177, ASB2, MID2, NRROS, H3-7, DNAI2, MAN1A2, DHX37, IFT22, ITGA5, CNTFR, ENTPD3, RAB33B, BCAP29, PAK2, TRIM61, TXNL1, COX14, PTPN22, NDUFA12,
B3GAT1, ELOB, B4GALT3, AKIRIN1, ETFA, SCN9A, TNFRSF8, TARS1, AVIL, KDM6A, CHST1, ZNF780A, ZNF213, PHF23, DAD1, PITPNM1, ARMCX2, DNAJC19, CDC42BPB, APP, BACC1, CAB39, USP16, SNAPC3, DACT2,
ELAVL1, ZNF574, PSMC4, TMEM63A, TCF20

Decreased expression (111):
- INSYN1 (inhibitory synaptic factor 1)
- NCCRP1 (NCCRP1, F-box associated domain containing)
- PGBD4 (piggyBac transposable element derived 4)
- THSD1 (thrombospondin type 1 domain containing 1)
- BDNF (brain derived neurotrophic factor)
- SLC22A6 (solute carrier family 22 member 6)
- FGF6 (fibroblast growth factor 6)
- MST1R (macrophage stimulating 1 receptor)
- GMIP (GEM interacting protein)
- TRIM73 (tripartite motif containing 73)
- TICAM1 (TIR domain containing adaptor molecule 1)
- BCAS1 (brain enriched myelin associated protein 1)
- ASAH2 (N-acylsphingosine amidohydrolase 2)
- RNF222 (ring finger protein 222)
- BRINP3 (BMP/retinoic acid inducible neural specific 3)
- MYOM3 (myomesin 3)
- COL8A2 (collagen type VIII alpha 2 chain)
- ACP7 (acid phosphatase 7, tartrate resistant (putative))
- LPIN3 (lipin 3)
- GCSAM (germinal center associated signaling and motility)
- ARMC12 (armadillo repeat containing 12)
- C1QTNF3 (C1q and TNF related 3)
- FOSL2 (FOS like 2, AP-1 transcription factor subunit)
- CDX4 (caudal type homeobox 4)
- TMPRSS11E (transmembrane serine protease 11E)
- LOC124903233 (uncharacterized LOC124903233)
- CX3CL1 (C-X3-C motif chemokine ligand 1)
- C1orf116 (chromosome 1 open reading frame 116)
- TRPC6 (transient receptor potential cation channel subfamily C member 6)
- PEAR1 (platelet endothelial aggregation receptor 1)
- RORC (RAR related orphan receptor C)
- NGFR (nerve growth factor receptor)
- BAHCC1 (BAH domain and coiled-coil containing 1)
- KCNA2 (potassium voltage-gated channel subfamily A member 2)
- SLC14A1 (solute carrier family 14 member 1 (Kidd blood group))
- FBP2 (fructose-bisphosphatase 2)
- SMIM17 (small integral membrane protein 17)
- UBL7 (ubiquitin like 7)
- TRIM4 (tripartite motif containing 4)
- NMBR (neuromedin B receptor)
- IL11 (interleukin 11)
- KLK14 (kallikrein related peptidase 14)
- PKN2 (protein kinase N2)
- FOS (Fos proto-oncogene, AP-1 transcription factor subunit)
- GBA1 (glucosylceramidase beta 1)
- INSYN2B (inhibitory synaptic factor family member 2B)
- IKZF2 (IKAROS family zinc finger 2)
- ZNF300 (zinc finger protein 300)
- THAP8 (THAP domain containing 8)
- TMEM54 (transmembrane protein 54)
- MTRF1L (mitochondrial translation release factor 1 like)
- PLEKHD1 (pleckstrin homology and coiled-coil domain containing D1)
- SPDYE10 (speedy/RINGO cell cycle regulator family member E10)
- DENND6B (DENN domain containing 6B)
- CRYBG3 (crystallin beta-gamma domain containing 3)
- NMRK2 (nicotinamide riboside kinase 2)
- FREM1 (FRAS1 related extracellular matrix 1)
- RFX3 (regulatory factor X3)
- CENPM (centromere protein M)
- BCL10 (BCL10 immune signaling adaptor)
- MTMR9 (myotubularin related protein 9)
- HEG1 (heart development protein with EGF like domains 1)
- KCNIP4 (potassium voltage-gated channel interacting protein 4)
- RCBTB1 (RCC1 and BTB domain containing protein 1)
- ZNF732 (zinc finger protein 732)
- PRB3 (proline rich protein BstNI subfamily 3)
- CFD (complement factor D)
- HGF (hepatocyte growth factor)
- PROK2 (prokineticin 2)
- DNAJC28 (DnaJ heat shock protein family (Hsp40) member C28)
- CDHR2 (cadherin related family member 2)
- DOCK7 (dedicator of cytokinesis 7)
- FRRS1 (ferric chelate reductase 1)
- ANTXR1 (ANTXR cell adhesion molecule 1)
- HMG20A (high mobility group 20A)
- NMNAT3 (nicotinamide nucleotide adenylyltransferase 3)
- ZNF808 (zinc finger protein 808)
- PALB2 (partner and localizer of BRCA2)
- PCBP2 (poly(rC) binding protein 2)
- ZNF414 (zinc finger protein 414)
- SLC35F1 (solute carrier family 35 member F1)
- TXK (TXK tyrosine kinase)
- COL26A1 (collagen type XXVI alpha 1 chain)
- ARL6IP5 (ARF like GTPase 6 interacting protein 5)
- SYNGR3 (synaptogyrin 3)
- POLDIP3 (DNA polymerase delta interacting protein 3)
- SLC44A3 (solute carrier family 44 member 3)
- HECA (HECA ribonucleoprotein granule regulator)
- TMEM60 (transmembrane protein 60)
- TNFSF13 (TNF superfamily member 13)
- SLC7A14 (solute carrier family 7 member 14)
- CCNG1 (cyclin G1)
- PRKAR2B (protein kinase cAMP-dependent type II regulatory subunit beta)
- TMEM164 (transmembrane protein 164)
- STC1 (stanniocalcin 1)
- SEC61B (SEC61 translocon subunit beta)
- MAPK8IP1 (mitogen-activated protein kinase 8 interacting protein 1)
- BEX4 (brain expressed X-linked 4)
- MUC12 (mucin 12, cell surface associated)
- CARD10 (caspase recruitment domain family member 10)
- TMEM123 (transmembrane protein 123)
- HTT (huntingtin)
- TRIP6 (thyroid hormone receptor interactor 6)
- DNAAF10 (dynein axonemal assembly factor 10)
- ADCY6 (adenylate cyclase 6)
- CIPC (CLOCK interacting pacemaker)
- ADIPOR2 (adiponectin receptor 2)
- LGALS1 (galectin 1)
- ADGRG5 (adhesion G protein-coupled receptor G5)
- HECTD3 (HECT domain E3 ubiquitin protein ligase 3)
- PLPPR1 (phospholipid phosphatase related 1)
